ZEB2 SHRNA H1 HUMAN GSE69618 DAY6 RNASEQ UP
Homo sapiens, ChEA3 benchmark signatures

Content: genes that go up after a single transcription factor is knocked out, knocked down or overexpressed (GEO study)

Genes (320):
NUCLEOLIN, H2BC5, RPL31, FNBP1L, HABP2, DYNC1H1, SIAE, H4C2, SERHL2, HDLBP, SLC35A3, FZD7, FGD6, H1-5, APOB, LAMA5, RPS27A, GJA1, B4GALT4, EZR, SRRM2, STX3, LUM, P4HA1, HSPA5,
LRP2, PDZK1, GABRP, CTNNB1, MT-ATP6, SKIL, H3C8, ANXA5, CUBN, DSCAM, TUBB2A, RPL23, MT-ND5, MDK, MT-ND1, MINAR1, SESN3, AP1S2, JADE1, RPL17, NASP, RPL14, RAB3B, RPL26, RESF1,
RPSA, MTRNR2L1, APLP2, CSPP1, FLNB, LAMA1, H2BC9, PDIA3, SERPINB9, PTBP1, SERINC5, SMAD6, LRRK1, SLC4A8, TUBB2B, ACTG1, H4C5, BMP4, AGL, H2AC6, H4C14, MACROH2A1, HAPLN1, COL4A1, MYO9A,
ZNF664, GABRB3, DNAJC15, PITX2, LARP7, WDR74, P3H2, TRIM71, RPS19, RPL13A, DBN1, NACA, H4C6, ZNF826P, DUSP4, RPS3A, ERRFI1, S100A10, FLRT3, RPL5, APOE, RACK1, HNRNPA2B1, LAMB1, ANXA3,
ID1, RPL27A, COL4A2, PTMA, KTN1, ARHGAP29, COL4A6, PTPN14, BEX3, RPL18, RPL36, H1-4, DST, RPL3, PTCH2, COBLL1, TBX3, LIFR, RPL23A, FTL, H3C3, F11R, TLN2, PI15, MT-CO1,
EPSTI1, RDH10, PLSCR1, BLTP3A, CENPF, RPL7A, IGF2BP1, FARP1, SPTAN1, NHERF1, TPM4, CCNG1, CCND2, EIF4B, PTCH1, BCR, NPC2, PPEF2, TPM3, HNRNPA3, TUBB6, CFLAR, XRCC5, SRC, CHST9,
H3C2, RPL36AL, MCC, FSTL1, CNTNAP2, DYNC1I1, AMOTL1, RPL41, HSPG2, S100A13, H4C11, SET, MT-ND4, L1TD1, RPS7, DENND2C, RPL9, DPP4, HSPA8, ANXA2, MICA, SLC25A21, SLC39A8, SDC4, MCF2L2,
APOA1, MPZL1, RPL11, RPL34, COL4A5, EPCAM, MT-CYB, LY6E, RPS24, SLC2A3, MTRNR2L12, TCF7L2, FLRT2, MRC2, YTHDC1, HSP90B1, COL27A1, ZNF90, HNRNPA1, EPAS1, GLUL, RPS6, COL5A1, DDX3X, HLA-B,
H4C3, HNRNPU, RPL19, AHNAK, H4C8, EOMES, RPS25, ARHGAP28, HDGF, BCAT1, SERPINE2, RPL29, TMSB10, ILF3, RPS2, PABPC1, H2BC4, EEF2, ERBB4, HSP90AA1, RPL6, PRRC2B, GOLGA4, RPL9P8, SIPA1L2,
CLDN6, IGFBP3, MT-TP, S100A11, H4C4, RHOBTB3, CGN, CD24, MT-ND3, NODAL, FZD4, IGFBP5, FSCN1, HMGA1, ADAM19, EIF4A2, RPLP0, PROM1, MTRNR2L6, HELZ, LGR4, TAF1D, H2BC3, SLC7A5, TTC3,
SMG1, PRSS23, ADD3, COL5A2, ATRNL1, MT-ND2, KRT19, SACK1A, LRIG3, TTR, RPS3, MT-CO2, ACIN1, RPL4, H2AC7, IQGAP1, TCEAL9, FGB, MFGE8, KLF8, H1-3, TMSB4X, HSPD1, PXYLP1, APOA2,
CDH2, GAD1, H3C7, RPL7, MARCKS, CALR, ATP2B1, RPL37, PTPRF, RPS10, ENO1, PHLDB2, SFRP1, PRRC2C, ATF4, FBLN1, RPS17, FGFR1, GLIPR2, LIN28A, PCDH10, SYTL5, SEMA3E, RPS8, RPL12,
RPS4Y1, RPS15A, RPL32, ZFHX3, NFKBIA, ZNF354B, PPFIBP2, FST, FREM2, COL18A1, RPS18, CRABP2, SACM1L, RAN, NPM1, INPP5F, CTSV, BTN3A3, CADM1, HNF4A
